# NEUROG3 OE MOUSE GSE3653 CREEDSID GENE 1660 DOWN

Organism: Mus musculus (genes given as human orthologs)
Source: ChEA3 benchmark signatures
Content: genes that go down after a single transcription factor is knocked out, knocked down or overexpressed (GEO study)

Genes (301):
EEF1A1, GAPDH, PFN1, DIS3, DNMT3L, BANF1, PSMB7, RPL39L, TDH, PSMD14, MORF4L2, ASH2L, MREG, NDUFV3, IFITM3, ADSS2, IMPDH2, CANX, UQCRC1, CD9, HNRNPH1, EIF1, RSL24D1, MTM1, NOCT,
GPX4, SENP3, SNRPD2, ACTG1, MYL12A, ARL6IP1, VIM, PSMD1, USP1, CSNK1A1, NUP205, BRIX1, METTL5, GSPT1, PTMA, CLTC, CSDE1, EIF2S2, TRIP12, MSH6, ZFP42, MORC1, EIF4E, HNRNPAB, GNG3,
TIMM23, XPO1, CTNNB1, MANBA, HNRNPF, RANBP1, S100A11, DPPA4, CUL4B, COX5B, TET1, TRIM28, RPL7A, PPP4C, SINHCAF, HSPA9, COX4I1, RPL23, SGK1, TFRC, CTH, NARS1, BSG, GSTA4, GCSH,
EIF4EBP1, NUCLEOLIN, IPO7, RRM2, SP1, CHCHD2, ACTN4, MCL1, H2AZ1, SULF2, GPX1, DUSP1, SLC3A2, PSMA2, TNS3, DNAJC8, MRPL45, SLC25A4, ARF6, PSMA4, ETV5, KLF5, NOP10, COPS2, HSPE1,
POLR2M, EIF3A, HNRNPU, G3BP2, RPS4XP3, PARP1, CEP55, SNX2, LARS1, LEFTY1, PFDN6, UBC, HSPD1, RPS2, SRSF1, RSL1D1, UBE2A, NEDD4, PFKP, NANOG, WDR1, SARS1, PRPF8, ATP5F1B, BZW1,
SNRPA1, CFDP1, S100A6, KLHL13, RPL35, ERH, RPS15, PSPH, NASP, ENAH, CAPZA1, MRPS18B, NCKAP1, EIF4A2, FBXO15, CTBP2, TRIM59, CAPRIN1, PSAT1, EIF3B, AKAP12, DHX16, SPP1, NAA15, BEX1,
EEF1E1, USP7, GET3, MRPL24, RPL32, RPL38, HSPB1, RPL37A, REST, SET, IARS1, PHLDA2, INTS5, MORF4L1, SLC7A3, RPL41, ADNP, TEX10, SP3, MCM4, UQCRB, RARS1, EIF3D, RBPJ, NME2,
PPP1CC, RPA1, HMGB1, MTHFD2, PTGES3, RPL34, UBA52, MCM5, JARID2, EIF4A1, IFITM1, TCEA1, SOX2, HSP90AA1, PDHA1, CDC5L, EMG1, NR0B1, OOEP, CCT6A, SLC25A5, HMCES, MTF2, GAB1, TIPIN,
DDX3X, NUFIP2, RPL36AL, UBE2S, CHCHD10, DARS1, ARHGAP11A, RPS11, LAP3, TET2, TARS1, EED, ACOT9, SNHG3, ASNS, TOMM40, AMD1, CCNB1, UBE2C, UBE2D3, XPOT, URI1, EIF5A, RPL24, CRIPTO,
ACTB, KLF2, HSPA4, PCNA, TCP1, MLF2, SAP30, QRICH1, PHC1, PHB1, PABPC1, FN1, RPS28, CKB, PPIA, RPL9, HK2, PDCD5, EGR1, RPL11, RPL35A, UPP1, NPM1, MYCN, IFITM2,
C1QBP, UCHL3, RPL26, SRSF5, RIF1, QDPR, RAB5A, RPL12, HNRNPA1, MRPL39, RPL28, U2AF1, L1TD1, SNHG8, HSP90AB1, DPPA2, RPL18, COX5A, PUM1, HAX1, SFPQ, SNRPD3, STMN2, TMSB10, HAT1,
IPO5, POU5F1, SNU13, LGALS1, SLC2A3, HINT1, RPS14, UBR5, MARS1, HSPH1, RUVBL2, NSUN2, PRPS1, TMSB4X, JADE1, RPL27A, SOCS3, NID2, GARS1, HIGD2A, OAZ1, ATP11B, ERAS, EIF5, MYL6,
ATP5F1A
